# ATF4 (DataSet_03_018)

Organism: Homo sapiens
Source: KnockTF
Method: differential expression after knockdown or knockout of a transcription factor or cofactor; direction is not given

Most changed genes, in the source's order (500):
INHBE, JDP2, ASNS, CHAC1, ALDH1L2, ANKRD1, ATF4, RAB39B, MYC, PCSK1, YWHAH, FLG, CEBPG, PTGS2, FST, RAP1B, ADRB2, CBS, PHGDH, FOSL1, EGR3, LDLRAD3, FOXC2, C3, ITGA4,
TUBE1, LIN28B, SLC7A11, PSAT1, CTH, LINC02915, RGS4, CCL2, SRFBP1, CDC25A, RWDD1, NUPR1, CLIC3, CDC42EP3, TRIB3, KLHL15, BCAT1, PSIP1, SHROOM2, ZNF367, TAC1, STC2, ANKRD55, GALNT10, SLC38A1,
VAMP3, SFXN1, STMN1, MTHFD2, HOXB9, SYNM, TM4SF18, SNAPC1, VEGFA, GARS1, ESM1, VLDLR, LY96, PSPH, HHEX, FNDC3A, RNF2, CCNE2, GPT2, SLC7A1, MAP1B, PCK2, TFAM, DLC1, NOG,
UBASH3B, SH3RF3, LOC100129550, DCP2, FAM107B, AMOTL2, CDC6, GABRA5, MAPK6, YARS1, SFTA1P, CNKSR2, DDIT4, COXFA4L3, GABRG1, FAM111B, IGFBP3, TGOLN2, CARS1, PPM1E, DLEU2L, MYBL1, FLVCR1, CHMP2B, VSTM1,
SLC26A6, PRRX1, STC1, AMIGO2, CCNJ, GPC6, PEAR1, SLC1A4, LMNB1, FGF2, FJX1, SMARCD1, ARRDC4, SCML1, PDE6D, MID1IP1, ZNF530, UGCG, KDR, SLC1A5, PAG1, CMTM3, FGF13, UHRF1, CALB2,
CFAP95, CFAP20, EPHA2, CFI, CRY1, F3, SLC35F1, MPP7, OR8B8, ARHGAP11A, ETS1, H1-1, ITGA1, NKX2-8, HS3ST1, ADAMTS6, ASIP, H2AC6, PTPN14, RCAN1, CDCA7, VAV3, CLIC4, CHD7, NFATC2,
ADM, DDAH1, OSBPL6, RBPJ, ZNF738, DCK, ANKLE1, ERBIN, H1-4, RFWD3, CA9, NEIL3, BEND4, CST8, WDR76, ANO3, THBS1, EXO1, ANXA10, FLJ12825, CXCL1, ZNF100, GPR150, GFOD1, CHST2,
KRT16, ELK4, XBP1, PLEKHB2, SKA3, PMCH, TUBB2B, BLTP3A, GADD45B, NT5DC3, PTGES, CASP2, KANK3, VSIG10, SKP2, LONRF1, BARD1, MIX23, PTDSS1, NANOS1, PLEKHA3, MFSD2A, SLC43A3, PIK3CB, SLC2A1,
DYNC1LI2, JUN, H1-3, HMOX1, MAMLD1, HAX1, SHMT2, ABHD5, ZFP36L2, SLC3A2, MCM10, SESN2, CDCA8, DTL, PURB, HMGCS2, ATP2B1, TARS1, C4orf46, CLSPN, RAET1E, CYSLTR2, CAPSL, HRC, INHBB,
CDCA5, FMNL2, DDHD1, GPR63, CHRNA5, SLC6A9, ESCO2, AFAP1L2, ZNF829, KCNG1, PCLO, YBX2, NETO2, NF2, HHIP, LSM11, XYLT1, PRPS1, SACK1E, AJAP1, RGL4, RBM14, PIGA, ATF3, MCM9,
PPP2CA, PRICKLE1, IRGC, MDFI, PTPRZ1, SPCS2, HOTAIR, TAF5L, PCDH7, TWF1, RP1L1, BATF3, TFAP2C, DACT1, CD274, TGM1, MNAT1, H2BC21, LTC4S, ZNF420, MYO18B, THUMPD1, CDC42, ARL14, AHSG,
UAP1, C5orf22, RAPH1, PPIL1, SFMBT1, NPHS2, TERB1, CAV1, GRB10, TSSK1B, SOX11, RPRML, ZNF136, ANKRD45, RELL1, SIX1, NMU, GTPBP1, RBBP4, MKRN3, CCNA2, MCFD2, WT1, AARS1, LEF1,
CLEC4E, PNP, TEAD4, FOXF2, POLR3E, SLC25A19, TCL1B, ECM2, PSPN, C16orf54, NKAIN1, FANCB, OTUD4, RGMB, IL24, SLC13A2, LCOR, SPMIP8, PLA2G3, SLBP, CRACR2B, PART1, EBI3, ZNF560, CARD10,
EIF2S2, AHCTF1, LTA, EHD4, SLC36A1, RFC3, CDT1, TSEN15, PLAUR, PPP4R4, NELL1, C1QTNF2, OSR2, CDCA3, HAND2, TMOD2, TSIX, TMC1, KYNU, LINC01465, TUBGCP3, GJB3, OSCAR, S1PR1, LOC200772,
TMEM268, KIF23, TPX2, BLM, DENND2A, PYGM, CAMTA2, ADAM6, SLC19A1, ANKRD16, RAB23, CBX5, SPRY2, SACK1D, RIOK1, TEAD1, ZDHHC5, ST3GAL1, CLDN5, SMURF2, IL25, SHISA9, HINFP, HEY1, UTP15,
SLC13A5, NEDD4L, P2RX3, PDE1C, HBQ1, GINS2, TIMP3, DUSP5, WDR43, CUX1, TCF19, KRT3, CDKL1, TXLNG, MAK16, ATXN7L3B, CYB5R2, ZNF492, GMNN, NNAT, RBM7, VGLL3, POU3F2, FAM43A, BRCA2,
FLT1, PALM2AKAP2, FAM131C, KCTD2, ISG20L2, CHTF18, KBTBD8, SLC29A1, CDC20, HOXD13, CHRM4, HBEGF, SNORA65, FBXO5, DGKH, ITGA6, CIITA, DIXDC1, MYH13, ROBO4, USHBP1, TEKT5, ST6GALNAC5, TUBA4B, FAM110A,
GHRL, ZIK1, SLC7A5, KCTD15, SUV39H1, CYMP, RHOXF1, APCDD1L, FYN, VASH2, ZBTB12, CCDC59, TSKS, TPSG1, AGXT, NEDD4, EMX1, ASPNAT, MYB, GDA, QSER1, TRIP13, ZNF257, KBTBD11, NPPB,
GSX2, NOXO1, ENC1, DCLRE1B, TLR9, PMP22, FGA, ASAP1, ATAD2, XIRP1, CDX4, GNAI1, CHRND, GEMIN4, RBM12, CTSS, IL20, NOM1, CBX2, IMPA1, CDH1, ALG10, MCM5, NKAIN3, RAD51,
FANCC, AK5, NUP98, CD96, PRAM1, GPR85, SOHLH2, GDF9, NR1I3, KLF5, SUV39H2, ZNF326, ATP12A, FMN1, IPPK, PYCR1, TSPAN5, KLHL11, CA5A, CEACAM5, TXNIP, WNT9B, MCM6, MUC17, EGLN2
